Organism: Homo sapiens
Source: PTMsigDB
Category: sites that change under a drug in P100 assays

Proteins with sites that go up (2):
- RBM14 (RNA binding motif protein 14): S618 up
- NUFIP2 (nuclear FMR1 interacting protein 2): S652 up

Proteins with sites that go down (3):
- ATXN2L (ataxin 2 like): S339 down
- NIBAN2 (niban apoptosis regulator 2): S692 down
- RPS6KA3 (ribosomal protein S6 kinase A3): S369 down

Signature: KN-93
